Gene list: pirenperone-5639
Species: Homo sapiens
Database: Harmonizome dataset CMAP Signatures of Differentially Expressed Genes for Small Molecules
Set type: small molecule perturbation
Association: gene-small molecule associations by differential expression of gene following small molecule perturbation
Measurement: gene expression by microarray

Increased expression (97):
- ABL2 (ABL proto-oncogene 2, non-receptor tyrosine kinase)
- ADD2 (adducin 2)
- ADGRB1 (adhesion G protein-coupled receptor B1)
- ARVCF (ARVCF delta catenin family member)
- ATG10 (autophagy related 10)
- ATP2A1 (ATPase sarcoplasmic/endoplasmic reticulum Ca2+ transporting 1)
- BARX2 (BARX homeobox 2)
- BLZF1 (basic leucine zipper nuclear factor 1)
- BMP10 (bone morphogenetic protein 10)
- BMP3 (bone morphogenetic protein 3)
- C10orf95 (chromosome 10 open reading frame 95)
- C1QL1 (complement C1q like 1)
- CAMKV (CaM kinase like vesicle associated)
- CASP10 (caspase 10)
- CD22 (CD22 molecule)
- CDC42EP1 (CDC42 effector protein 1)
- CDKL5 (cyclin dependent kinase like 5)
- CILP (cartilage intermediate layer protein)
- CLSTN2 (calsyntenin 2)
- CLTA (clathrin light chain A)
- COL4A6 (collagen type IV alpha 6 chain)
- CSN2 (casein beta)
- CTIF (cap binding complex dependent translation initiation factor)
- CYLD (CYLD lysine 63 deubiquitinase)
- DCTN1 (dynactin subunit 1)
- DGCR8 (DGCR8 microprocessor complex subunit)
- DUSP7 (dual specificity phosphatase 7)
- ESR2 (estrogen receptor 2)
- FCGR2A (Fc gamma receptor IIa)
- FCN2 (ficolin 2)
- FGF18 (fibroblast growth factor 18)
- FXYD5 (FXYD domain containing ion transport regulator 5)
- GAST (gastrin)
- GJB3 (gap junction protein beta 3)
- GOLGA8A (golgin A8 family member A)
- GRM1 (glutamate metabotropic receptor 1)
- HCAR3 (hydroxycarboxylic acid receptor 3)
- HCN2 (hyperpolarization activated cyclic nucleotide gated potassium and sodium channel 2)
- HIC2 (HIC ZBTB transcriptional repressor 2)
- HS3ST2 (heparan sulfate-glucosamine 3-sulfotransferase 2)
- HTR3A (5-hydroxytryptamine receptor 3A)
- IDUA (alpha-L-iduronidase)
- KALRN (kalirin RhoGEF kinase)
- KCNJ5 (potassium inwardly rectifying channel subfamily J member 5)
- KCNN2 (potassium calcium-activated channel subfamily N member 2)
- KIF21B (kinesin family member 21B)
- KIF5A (kinesin family member 5A)
- LIMCH1 (LIM and calponin homology domains 1)
- LINC00312 (long independently transcribed non-coding RNA 312)
- LRRFIP1 (LRR binding FLII interacting protein 1)
- LTBP4 (latent transforming growth factor beta binding protein 4)
- LYL1 (LYL1 basic helix-loop-helix family member)
- MAPRE3 (microtubule associated protein RP/EB family member 3)
- MAS1 (MAS1 proto-oncogene, G protein-coupled receptor)
- ME1 (malic enzyme 1)
- MIR9-1HG (MIR9-1 host gene)
- MTHFR (methylenetetrahydrofolate reductase)
- NAA80 (N-alpha-acetyltransferase 80, NatH catalytic subunit)
- NCR3 (natural cytotoxicity triggering receptor 3)
- NEK9 (NIMA related kinase 9)
- NEU3 (neuraminidase 3)
- NOS1AP (nitric oxide synthase 1 adaptor protein)
- NOVA2 (NOVA alternative splicing regulator 2)
- NPHP4 (nephrocystin 4)
- NR4A1 (nuclear receptor subfamily 4 group A member 1)
- PBX2 (PBX homeobox 2)
- PDE4DIP (phosphodiesterase 4D interacting protein)
- PDIA2 (protein disulfide isomerase family A member 2)
- PKNOX2 (PBX/knotted 1 homeobox 2)
- POLL (DNA polymerase lambda)
- PON3 (paraoxonase 3)
- PORCN (porcupine O-acyltransferase)
- PRUNE2 (prune homolog 2 with BCH domain)
- RHEB (Ras homolog, mTORC1 binding)
- RPAP1 (RNA polymerase II associated protein 1)
- RPL10 (ribosomal protein L10)
- RPL7 (ribosomal protein L7)
- RTEL1 (regulator of telomere elongation helicase 1)
- SARM1 (sterile alpha and TIR motif containing 1)
- SFTPC (surfactant protein C)
- SGCD (sarcoglycan delta)
- SH3TC1 (SH3 domain and tetratricopeptide repeats 1)
- SHOX2 (SHOX homeobox 2)
- SKI (SKI proto-oncogene)
- SLC11A1 (solute carrier family 11 member 1)
- SLC43A1 (solute carrier family 43 member 1)
- SPON1 (spondin 1)
- SPTBN1 (spectrin beta, non-erythrocytic 1)
- SYDE1 (synapse defective Rho GTPase activating protein 1)
- TAOK2 (TAO kinase 2)
- TRPM3 (transient receptor potential cation channel subfamily M member 3)
- TSSK2 (testis specific serine kinase 2)
- UPK1A (uroplakin 1A)
- WDR62 (WD repeat domain 62)
- WSCD1 (WSC domain sialate O sulfotransferase 1)
- XAF1 (XIAP associated factor 1)
- ZNF639 (zinc finger protein 639)

Decreased expression (98):
BGLAP BMP15 BTF3P11 C22orf46P CBL CCDC121 CCDC134 CES3 CLBA1 CLGN CLUHP3 CMKLR2 CNR2 CRLF1 CYP2B7P DENND5B DOCK4 DOK5 EFNA3 EPN1 ETNK2 F9 FGD1 GCNT2 GJA8
GNA13 GNA15 GPR27 GPR3 GRPR H3C6 H4C4 HDAC11 HOXA4 HOXB2 IFT140 IL2RB INPP1 KCNK12 KRT15 LINC03124 LLPH LMO2 LOC100286895 LY6D LZTS3 MBTPS2 MMP2 MTNAP1 MVP
NEAT1 NEUROD4 NLRX1 NOD1 NOL12 ODAD2 OSMR PACS1 PCDHA9 PDPR PGPEP1 PIGQ PLA2G10 RAB30 RAB3D REM1 RFXAP RHOBTB2 RIGI RRAGB S100A7 S100A9 SAMD9 SAYSD1 SCARA3
SCYL2 SERPINE2 SIRT2 SLC3A1 SLC44A1 SPAG4 STRN TAF15 TFF2 TGFBR1 TIMM50 TMEM242 TMEM45A TTBK2 TUBA3C XDH ZBTB33 ZFP37 ZIC3 ZNF10 ZNF446 ZNF480 ZW10
